Gene set: Gm15850 Gm15851 Synthetic Elongation GSE99400 1
Species: Homo sapiens
Database: Enrichr library RNAseq Automatic GEO Signatures Human
Study: GSE99400
Set type: genes differentially expressed between conditions of a GEO RNA-seq study

Up-regulated or higher (250):
ABCB1, ABHD10, ACY1, AK9, AP3B1, ARHGAP1, ARHGAP15, ATP5PO, ATP6V1B2, AURKAIP1, BABAM1, BBS9, BCAS2, BET1, BOLA2B, BOLA3, BPGM, BPNT1, BRD8, BUD23, BZW2, C11orf98, C4orf33, CAAP1, CALCRL,
CAPS2, CASP8, CAV1, CCDC102B, CCDC28A, CDADC1, CDKN2A, CDKN2AIP, CDKN3, CEPT1, CHCHD2, CHEK2, CHST12, CLEC2D, COG2, COG4, COMMD1, COPS6, CPSF1, CRIPT, CRYZL1, CTH, CTR9, CTU2, CXXC4,
DHDDS, DHX36, DNAJB4, DNAJC10, DPF3, DPH5, DPP7, DPYD, DRC9, DSTYK, DYNC2LI1, EAF2, EHHADH, ELMOD2, ELP1, ELP4, EPM2A, ERBB2, ETS1, FAM171B, FANCF, FAR2P2, FARS2, FASTKD1, FAU,
FBXO33, FKBP7, GBP2, GCA, GCDH, GLMN, GTPBP8, HACD2, HACE1, HADH, HAUS4, HAX1, HLA-DRA, HLA-F, HPF1, HPSE, HS6ST1, HTATSF1, HYCC1, IER3IP1, IFI44, IGHV3-23, IGKC, IGKV4-1, ING3,
INPP1, INTS10, IRF2, ISOC1, ITM2A, KIF16B, KIF9, KIFAP3, KLHL7, LAMC1, LCMT2, LDLRAD4, LIPA, LIPH, LPXN, LYSMD3, MAN1A1, MAP9, MARCHF3, MAT2B, MCEE, METTL15, MIF, MNDA, MPHOSPH6,
MPPE1, MRPL16, MRPL34, MRPL49, MRPL52, MRPL58, MRPS9, MTERF1, MTERF2, MZT2B, NADK, NDUFA12, NDUFAB1, NDUFAF1, NDUFB11, NDUFB3, NDUFB5, NDUFB9, NDUFS6, NELFE, NOAZFP, NOB1, NPL, NSMCE1, NSMCE2,
NSUN6, NUDCD2, NUP43, OIP5, OMA1, OPN3, ORAI2, PAAF1, PDSS2, PEPD, PEX2, PHLDB3, PIGM, PLEKHA8P1, PLEKHM3, PLRG1, PMS2P2, POLH, PPID, PPP2R3C, PRPF38A, PSMD8, PTPRCAP, PYGB, RADX,
RBBP8, RCC1L, RECQL, RFC1, RGPD5, RGS2, RIDA, RMDN2, RNF126, RP11-27I1.4, RP11-75L1.2, RPF1, RPIA, RPL22L1, RPUSD1, RSU1, RWDD3, SCAND1, SCFD1, SCP2, SEC22B, SERPINI1, SF3B5, SFXN5, SKAP2,
SLC1A4, SLC25A26, SLC25A3, SLC25A4, SLC25A53, SMIM19, SNRPG, SSR3, SUCLA2, SUGT1, SUMF2, TASL, TCAIM, TCEANC2, TEFM, TEN1, TEN1-CDK3, TFIP11, THEM4, TM2D1, TMCO1, TMEM126A, TMEM156, TMEM230, TMEM70,
TPMT, TPRKB, TRANK1, TRAPPC12, TSEN15, TVP23B, TXNDC11, TXNDC17, UBE2J1, UFM1, USP32P1, UTP3, VCF2, VMA22, VNN2, VPS45, VPS72, WDCP, WDR18, WDR35, XBP1, YKT6, ZNF511, ZNF512, ZNF593

Down-regulated or lower (250):
URGCP, MLH3, STRN4, SLC25A23, NFKB2, ZMYM2, EBI3, SSTR2, MAN2A2, MTATP6P1, SOCS7, AFAP1L2, GYS1, SAMD1, MARCKS, ABCA5, CD200, CERK, CABLES1, PPAN-P2RY11, RAI14, DENND11, MLLT11, ABHD12, PIGO,
BIVM, B4GAT1, ZC3H12C, BID, CIPC, ANO5, XYLT1, CLIP1, FAM76B, ENTR1, IL13RA1, IFFO2, MICALL1, DENND3, PCGF2, TGFBR3, SNAPC3, PARP16, TMEM181, CD68, MT-ND4L, CRTC2, PIK3C2B, PALM2AKAP2, IL4I1,
UBE2Q1, LPGAT1, FAM168A, RAPGEF1, IDS, PLXNB2, ZNF264, EIF4ENIF1, DTX3, ENO2, DUSP7, AC024560.3, IFNGR1, SGSM2, WDR55, NEXMIF, SRC, TNFAIP2, SLC2A6, MT-ND2, NETO2, SLC50A1, FAM193A, RPS6KA1, ZNF33A,
LIX1L, ZNF436, TCEAL3, KLC2, CERS2, EEF2K, CD300A, RBPJ, MT-ND4, EPSTI1, CARS1, FURIN, CERS4, TRERF1, E2F6, RP11-134F2.8, GRAMD4, MTCO1P12, NECTIN1, ETV6, IFITM2, ZNF432, NPHP4, SERPINH1, EXPH5,
DNMT3A, SLC2A1, MT-ND5, AUTS2, C5orf15, PHACTR2, PRAF2, NR2C2, RHOG, LCP2, ZMYM3, RALGDS, MICA, CCL22, GFOD1, TEF, NCKIPSD, BHLHE40, MSL1, NFKB1, SCRN1, CPT1A, PLOD3, ATP11A, MIER2,
TMEM63B, REEP3, TNFRSF1A, SMG9, WDR59, LSR, ATN1, NIPA1, SMAD3, FLI1, CRKL, MBP, PPFIA1, FBXO34, PBX2, MT-CYB, TNFSF14, HSPA1B, MEAK7, POLR2A, NUFIP2, PLXNB1, STING1, ITGB3, MTND2P28,
MTND4P12, EME2, BRWD3, DEAF1, MAPK9, DHRS13, SYNE3, GCSHP5, SCARB1, EMB, GSDMB, PLP2, SIGLEC10, LYST, GRINA, MT-ND1, TNFRSF14, PRKCH, LHFPL2, POM121, TP53BP2, CSF1, GDPD5, CIC, SLC8A3,
CLMN, SLC2A11, RXRA, NOL4L, IRF2BP2, ZNF121, ZNF335, EIF4G3, SSTR3, DTWD2, MPHOSPH9, C5orf24, ACSS2, POLR2J3, HDAC4, MTCL2, PRKCB, PARP8, RFX7, FLVCR1, POM121C, PLXNA1, GTPBP6, GIMAP4, MT-ATP6,
THOC6, SPATA20, MBOAT7, RASGRP1, ACIN1, MT-ATP8, MALT1, ZSCAN22, TOP1MT, MAPK1IP1L, SAMD4B, AFG3L1P, PAK1, RHPN2, SLC37A4, MTRNR2L12, MOV10, ITGB1BP1, LCOR, PIK3CD, CCNI2, PRR14L, IL18BP, ZC3H12A, ATAD2B,
BCR, SIRPA, CHD1, LNX2, ARHGEF17, ZFHX3, PLBD2, PTPRJ, MFSD2A, CH17-5A7.1, ESCO1, MT-ND6, DDRGK1, NPIPA1, TCF7, TTYH3, PDP2, SLC15A4, BTBD6, NETO1, MAP3K9, ADNP, ZMYND11, ITPRIPL2, NBEAL2
